Downregulation Lats Kinases Alters GSE74493 1
Homo sapiens, Enrichr library RNAseq Automatic GEO Signatures Human

Study: GSE74493
Set type: genes differentially expressed between conditions of a GEO RNA-seq study

Up-regulated or higher (250):
PDGFB, VSIG10, CLU, CDKN2C, ADAMTS15, TLCD1, AGFG2, MTLN, RHOF, TRIM14, CCN5, SLC68A1, KRT8, HS3ST1, HTR1D, MICB, LY6E, AZGP1, AC234582.1, COL12A1, ATP6V0A4, PLEKHA7, SEMA6B, OASL, NFE2L3,
WWC1, CKB, HCG4P11, HERC6, FBF1, F3, SYT14, KLK10, TM4SF1, E2F2, MFAP5, SERBP1, GSE1, LYN, ARHGAP23, CNTNAP1, FMNL1, SLC6A9, ANKRD2, FAM167A, TJP3, FOLR1, RSAD2, HELZ2, ATP6V0E2,
IDH1, PARP10, SCARA3, DDX60, ASF1B, COL4A2, DENND3, H1-0, OAS3, NCEH1, DTX3L, ST6GALNAC5, SLC28A3, PARP9, WEE1, ANKEF1, ADM, OXSR1, PDCD1LG2, OCLN, MMP15, CD24, MYD88, SAPCD2, IFITM3,
PARD6A, CDK18, IRF7, OAS1, FAM111A, ADAM8, FRAS1, GOLT1A, NEU1, LGALS9, PSME2, HLA-F, RHPN2, STEAP4, GADD45B, KLHL26, TMEM139, AL513523.2, RPA1, RHOBTB2, SCEL, MAP2, PDE4B, P4HTM, PSKH1,
ABCA3, MGAT5B, DKK1, ERBB3, CYBRD1, GRHL3, CTXN1, PXDN, CDR2L, IL6, TAPBPL, IFITM2, CREG2, PSME1, ATF3, NMU, IFIH1, PHLDB2, PITHD1, ZMIZ2, TRPV4, CPA4, OLR1, RHPN1, SHFL,
SMIM13, BDNF, RIGI, FSTL1, TENT5B, IRF1, KRT80, GPR37L1, SERPINB7, UBE2L6, ADGRF1, IKBKE, SLC44A2, SAMHD1, EFNA1, IFI6, THBS1, AL513523.1, TMEM171, ARHGDIB, SPTAN1, STARD13, MYLIP, IFI35, PLAUR,
PCDH20, KRT18, SERPINB2, ELF3, HS6ST1, CHPF, CCDC107, BTBD3, CLDN4, DDX60L, ERICH5, MAFB, TCEA2, VIPR1, SAMD9L, GSDMD, CORO1A, MACC1, HSD3B7, PPL, B4GALT4, PEG10, CNTNAP2, NR1H3, CHRNB1,
CLDN7, CITED2, ISG15, TXNRD1, AMOTL2, TGFBR3, APOL1, TMEM125, LIPE, NDUFC2-KCTD14, TINCR, SNN, SYNGR2, PRR15, EPCAM, RRM2, RGMA, ST14, PDP1, PSMB2, CDH1, FBN1, GJA5, ZNF608, UBA7,
CGN, TPM1, ATP8B1, SPINT1, COXFA4L3, RARRES1, SORL1, BCAM, RHOV, SAMD9, PRSS23, IFIT1, FZD2, CRACDL, JPH2, BSCL2, KCNK15, APOL3, EPPK1, KCNG1, CLDN1, MISP, WNT10A, PODXL, SPRR2A,
TACSTD2, SLCO3A1, RASSF5, CXCL16, IGFBP3, PIK3C2B, H2AX, IFIT2, A4GALT, NALCN, PSMB8, CCNE2, SEMA7A, ADAP1, ANKRD33B, PSMB9, ZHX2, PDLIM2, THEM6, TM7SF2, RP11-807H22.6, LRRC8B, CCDC80, CA2, DAG1

Down-regulated or lower (250):
ABCA12, ACER2, ACVR1, ADCY7, ADGRE2, ADIPOR2, ADORA2B, AK3, AKAP12, AKIRIN1, ALOX15B, ANGPTL4, ANPEP, ANTXR2, AP003419.11, APOBEC3C, AREG, ARHGEF3, ARL2BP, ASAP2, ASB1, ATP2B1, ATP6AP2, ATP6V1C1, B3GALNT2,
B3GNT2, BDP1, BTBD19, BTG2, C1D, C22orf23, CA12, CASP7, CCDC51, CCNG2, CD164, CD46, CDK14, CDKN1A, CERS6, CHRNA9, CHST11, CHST2, CLMP, CMTM6, CNTNAP3, COL7A1, COPS8, CPM, CS,
CSGALNACT2, CTD-2369P2.12, CTD-3214H19.16, CYP26B1, DARS2, DCBLD2, DDB2, DDHD1, DENND6A, DNAJB5, DNER, DUSP1, DUSP22, DUSP6, EDA2R, EGR1, EID1, EIF4EBP2, EIF5A2, ELOVL7, EMB, EML4, EOGT, ERLIN2, FAM120A,
FAM20C, FAR1, FERMT1, FLRT3, FOS, FRMD6, GASK1B, GCNT4, GDF15, GFPT2, GJA3, GLS, GOLGB1, GOLIM4, GPX3, GRB2, GXYLT1, HBEGF, HMGA2, HS3ST3B1, HTR7, IARS2, IBTK, IL10RB, IL1A,
IL6R, INKA2, INPP5D, INSC, INSIG1, IRAK2, ITGA2, ITGB1P1, JAG1, KATNAL1, KDM7A, KIF5B, KLF7, KLHL8, LAMA1, LATS1, LATS2, LONRF1, LPGAT1, LRIG3, LRRC58, LRRC8C, LTBP1, MAK16, MCL1,
MDM2, MFGE8, MIGA1, MMGT1, MRGPRX3, MT1E, MT1X, MT2A, MTMR6, MYCBP2, N4BP2, NADK2, NCOA3, NET1, NIPAL2, NIPAL4, OGFRL1, OSBPL8, OSTM1, PANK3, PAQR5, PARD6G, PDCD4, PDCD7, PDZD8,
PGF, PHLDA1, PID1, PLA2G12A, PLCH2, PLEK2, PLEKHB2, PNPLA8, PPFIBP1, PPP1CB, PSTPIP2, PTCHD4, PTPRE, RAB7B, RABEP1, RAPGEF3, RASA1, RASSF3, RASSF8, RGS12, RNF14, RNF152, RP11-241F15.1, RP11-611O2.3, RP11-958N24.2,
RPE65, RPS27L, RPSAP52, RRM2B, RTTN, S100A2, S100A3, SCAMP1, SEC14L2, SERINC3, SERPINB5, SERPINE1, SESN1, SFXN1, SH2D2A, SLAIN2, SLC19A2, SLC35B4, SLC35E1, SLC38A1, SLC39A9, SLC44A5, SLC6A15, SLITRK6, SLK,
SMN2, SNAI2, SNX7, SOD2, SPATA18, SPRY4, STAMBP, STK17A, STK24, STK39, STMN1, STXBP1, SUSD6, TBC1D9, TGFA, TGFBI, THBD, TIGAR, TIMM17A, TIPE3, TM4SF19-DYNLT2B, TMEM135, TMEM164, TMEM41B, TMEM68,
TMEM87A, TNFRSF10D, TNFRSF21, TNFRSF6B, TP53, TP53INP1, TP63, TRIQK, UBE4A, UBR1, UGP2, USP12, VCAN, VDAC1, VIM, VPS36, VPS4B, WDFY2, YAP1, YPEL5, ZC3H12C, ZFP36L2, ZFYVE9, ZHX1, ZMAT3
